Gene list: PDLIM1
Species: Homo sapiens
Database: Harmonizome dataset LINCS L1000 CMAP CRISPR Knockout Consensus Signatures
Description: PDZ and LIM domain 1. This gene encodes a member of the enigma protein family. The protein contains two protein interacting domains, a PDZ domain at the amino terminal end and one to three LIM domains at the carboxyl terminal. It is a cytoplasmic protein associated with the cytoskeleton. The protein may function as an adapter to bring other LIM-interacting proteins to the cytoskeleton. Pseudogenes associated with this gene are located on chromosomes 3, 14 and 17. [provided by RefSeq, Oct 2012] (NCBI Entrez Gene Database, 9124)
Link: https://ncbi.nlm.nih.gov/gene/9124
Set type: gene perturbation
Association: gene-gene associations by differential expression of gene A following perturbation of gene B
Measurement: gene expression by L1000 assay

Increased expression (250):
XIC, LCN2, AREG, TNFAIP3, RGS1, S100P, SLC12A2, VCAM1, IL7R, GPX2, S100A9, NID2, CXCL8, CSTA, S100A12, MAL, IFRD1, TOX3, PHLDA1, TCN1, GREM1, INHBA, PLBD1, SULF1, PLAT,
ADD3, CXCL3, CDH6, WT1, ADGRE5, HEPH, LYPD1, CFB, EREG, CRIP1, REG1A, ALDH3A1, CCL5, FYB1, HSPA6, SRPX2, SAMSN1, CEMIP, S100A8, MMD, LEF1, PLIN2, KLK6, PCNA, ADIRF,
CST1, LAMB1, BIK, RGS2, CXCL11, TPM2, TRIB2, SMTN, GPR183, KLK10, ITK, HSPA1A, GZMB, DIPK1A, ME1, GZMK, MELK, FGFR3, CDH2, BPGM, CXCL1, VCAN, CA12, PRF1, GOLT1B,
KLF2, GPR137B, AUTS2, LAMC2, AMIGO2, TRIM16, PRDX2, SLC16A4, CST7, P3H4, TBC1D4, TPD52L2, PDGFC, COTL1, APOBEC3G, TARP, SLC44A4, IKZF1, SERPINB2, SCNN1A, C5AR1, PHLDA2, KCNE4, QPCT, DPEP1,
STK26, MDK, CXCL10, CHMP4A, ALAS2, LSP1, SEMA5A, IFITM1, SEC61G, CXCL6, CGRRF1, CTSC, NPIPB3, STAT4, DSP, PRKCQ, PDZK1IP1, BST2, SLC35A3, PLXNB2, FOSL2, DNAJC12, TAC1, C2CD2, SMC1A,
DACT1, HSPA2, AKAP12, MNAT1, RALA, KRT20, CDH17, TXNDC9, RHOBTB1, SFN, SERPINB6, CERS6, MALT1, CCL11, LAMP5, LIMK2, COL10A1, RIT1, C1QTNF3, TRAF5, NVL, KLK8, AGR2, PIM1, ZNF586,
ITCH, POF1B, ODC1, CD7, STXBP2, INPP4B, KLRK1, UCHL3, AHNAK2, HMOX1, PCCA, RNF43, COL9A3, DLD, STK38, CD3E, CD247, CD8A, KLRB1, GALNT14, DEFB1, KLK7, SERPINE2, SLC4A1, VRK2,
ITGAL, FGFR4, CYCS, CCL20, BCL2A1, NKG7, GTF2IRD1, EPS8L1, EIF6, DDX11, PPT2, PSCA, KLRD1, PDZD2, RHCG, KIF5C, SLC25A14, TST, PI3, JUP, PTGIS, C1GALT1, CXCL2, FCGR3B, CLEC7A,
TBX2, GGH, RNF125, SPOCK2, ABCC10, PRKD1, IFI30, MAN1C1, GPC4, PAN2, COMP, CYP27B1, KCNJ15, LCK, FERMT1, CREM, CEBPA, OLR1, LRP4, JMJD6, PENK, ERCC5, CDC42, EPYC, KCTD5,
MRPS31, TGDS, IL10RA, TCF7, PLK3, CYFIP2, VGLL4, DNAJB1, AMACR, PTGER4, THBS1, TENM4, GOLIM4, MTMR11, GCH1, ATP10A, ZAP70, TNNT1, SELL, KRT10, CLIP2, SLA, RNF167, PPBP, RASGRP1

Decreased expression (249):
RPS4Y1 EIF1AY MYBPC1 NTRK2 FRZB PDLIM1 KDM5D GATA2 MEF2C HACD3 CPE CADM1 GABRP LMO3 CAV1 YBX3 CSRP3 SPARCL1 MT1E RNPS1 MAOA DRAM1 PSMD10 SCGB1D2 PLPP3
MTUS1 SCGB1A1 NFATC3 LMO2 APOD HPGD DAPK1 SCD PLEKHM1 RHOBTB3 CPA3 LPCAT1 DDX3Y MSX1 PAPSS1 SFTPB SRSF1 HSD17B2 COL15A1 LIMCH1 MAN2A1 AKAP1 FHL1 ORC1 PLEKHA5
ENPP2 EPAS1 SLC27A3 LUM CD99 USP9Y RDX SFTPA2 LGALS13 TENT5A AHCYL1 HHEX SYNE3 C4BPA CRK EXT1 ACTB CDO1 PDE8B SELENOP SCGB2A1 NFIB MXI1 SEC14L1 MME
CPS1 GPNMB MMP2 ATP2A2 TCF7L2 ENTREP1 GPM6B PSIP1 IFT57 VTCN1 A2M FABP7 ABHD6 BLTP2 AIM2 GCG CYP26B1 NAV2 TPSAB1 DIO2 SLC9A6 ZMIZ1 COPS7A CHPT1 KIF14
ITPR1 CPM TCEAL9 ANP32A ZNF106 USP13 OLFM1 SERPINF1 RFTN1 EEF1A2 SNX7 ENPP1 SUB1 IL13RA2 MCCC2 MAOB IGF1 ORM1 LAMB3 PRSS12 REV3L CA4 TBC1D9 FGFR1 FASN
SLC6A14 COL4A5 OSR2 RAPGEF2 ZHX2 H2BC12 MT1H PEBP1 C1orf115 MT1HL1 NUSAP1 RXRA CDC42EP4 ALDH5A1 CP NELL1 PER3 PON3 BEX3 DPYSL2 ERG GPC3 APLP2 ALDH1A1 NKX2-1
FOXF2 SPIN1 PDE4B RPS6KA5 SRSF4 IMPDH2 VNN1 PARM1 ANOS1 CD1E SORD MT1G SH3BGRL ATAD2 SPINK2 CD44 SLC25A6 RTF1 PPP2R5E KRT15 DCLK1 FOXN3 H2AZ2 RPL36AL BHLHE41
NR3C1 CTNND2 NCOA3 C14orf132 TRAF3IP2 CLEC2B CALCRL SCARB2 CIT TMSB15A ADAM28 ABHD17B FSD1 CDK2AP1 PAX5 INSR DNMBP FAM120A CBX1 SFTPC POSTN PCBP2 SPINK5 ARPP19 KAT6A
NEDD4L CAV2 SEPHS1 DRC9 WLS CYBRD1 EFEMP1 MRTFB HLA-B FGG GNAS SI RNASET2 ZDHHC6 GABBR2 CHD9 DUT TAOK3 DDR2 MMP7 CPB2 ICMT PTN KAZN CTNNBIP1
FEM1B COL4A3 SCN3A ARNT2 ARL6IP5 FBL BMP2 BACE2 ELAPOR1 FAM169A EFR3A EIF4B SGPP1 MECP2 STAT3 NCAPD2 RCAN2 NDP PLEKHA1 ANGPTL2 GRK5 TUBGCP4 GNPTAB KLF13
